Fasudil 3547 mouse GSE25829 sample 3275
Mus musculus, Enrichr library Drug Perturbations from GEO

Study: GSE25829
Set type: genes differentially expressed after treatment with a drug or compound
Resource: http://www.ncbi.nlm.nih.gov/geo/

Up-regulated or higher (110):
Psg23, Smad6, Yrdc, Zbtb2, Cox7a2l, Trf, Tnrc18, Clcf1, Selenow, Zfp36, Ccn1, Dlc1, Tmem9, Zbtb39, Dnal1, Ctxn1, Fam110a, Nuak1, Dyrk3, Nuak2, Map3k8, Rnu6, Ciart, Vasn, Id1,
Fhdc1, Lgmn, Lpin1, Phkg1, Gdf15, Nog, Zfx, Ppp2r1a, Gfap, Fcer1g, Msx2, Nfkbia, Tmem11, Sall3, Arrdc4, Snora65, Junb, BC100451, Pxdc1, Slc19a2, Trim11, Pcsk1n, Tspan3, Lyz2, Cdk5r1,
Gadd45b, Exoc4, Eef2, Eid3, Amotl2, Hey1, Fbxl12, Pmepa1, Sde2, Eva1a, P4ha3, Gadd45g, H2aj, C1qb, Tmem98, Smim48, Ccl9, Slco1a4, Med26, Sdf4, C1qc, Dusp4, Plekhb1, Selenbp1, Tle5,
Srsf5, Socs4, Klf7, Gp5, Aacs, Msantd1, Ppp1r15a, Klf6, P2ry2, Wdfy1, Rbm15, Serping1, Pros1, Gtse1, Smad9, Myc, Noct, Dyrk1a, Ccnt1, Slc25a18, Tfip11, Cpeb2, Laptm5, Cttnbp2nl, Wbp1,
Spsb1, Edn1, Pltp, Bcor, Lbp, Gtf3c4, Zfp654, Traf3, Pbxip1, Mtss1

Down-regulated or lower (490):
1700030K09Rik, 1700123O20Rik, 4930453N24Rik, Aars1, Abcf3, Abcg4, Abtb1, Abtb3, Adgra1, Adra2a, Aftph, Agap1, Agfg1, Aimp2, Alas1, Alkbh7, Anapc4, Ankmy2, Ap1m1, Ap4b1, Ap5s1, Arel1, Arfgap1, Arhgap17, Arhgap23,
Arhgef18, Arl11, Armc10, Armc6, Armcx2, Asns, Atg5, Atmin, Atp10a, Atp2a2, AU022252, Avpi1, Avpr1a, Axin2, B3galt6, B3gnt5, B9d2, Bag4, BC017643, BC022687, Bcl6, Bcl7a, Bcs1l, Bet1l, Bid,
Blmh, Btbd6, C87436, Calhm5, Camta2, Caskin2, Castor1, Cbx8, Cc2d1a, Cc2d2a, Ccdc126, Ccdc181, Ccdc28b, Ccnq, Ccnq-ps2, Cdan1, Cdk20, Cdk5rap1, Cdv3, Cep19, Cep78, Cerk, Cfap97, Chac1, Chrac1,
Coa4, Commd5, Cpt2, Creb3, Csk, Csnk1g3, Csnk2a2, Csrnp2, Ctns, Cutc, Cyria, Dbp, Dcaf15, Dcun1d4, Ddit3, Dgkg, Dhx32, Diras1, Dis3l, Dlat, Dmac1, Dmap1, Dnaja2, Dnaja3, Dnajb12,
Dnajc30, Dok5, Dolk, Dpp3, Dtx2, Dus1l, E2f6, Ecd, Ecsit, Eef1e1, Ehd4, Eif4ebp1, Elf1, Elovl1, Emc9, Eola1, Ephb1, Exo5, Exoc8, Exosc1, F8a, Faap100, Fadd, Fam107b, Fam111a,
Fam131a, Fam167a, Fam50a, Fam53a, Fam53c, Fam98a, Fbh1, Fbxo21, Fbxo28, Fjx1, Fpgs, Fubp1, Fzd2, Fzr1, Gars1, Gbx2, Gch1, Gemin4, Gfer, Gid8, Gipc1, Gldn, Gnaz, Golga3, Gorasp1,
Gpr146, Gpr85, Gspt2, Gtf2e1, Gtf2h2, Gtf2h4, Gtpbp2, Gtpbp3, Gzf1, H1f0, Hcfc1, Hemk2, Herpud1, Hexim1, Hgh1, Hilpda, Hps6, Hspa2, Hspa8, Hspb1, Hyal2, Iars1, Iba57, Id4, Igf2bp2,
Ing4, Ints12, Iqce, Iqgap2, Irf2bp1, Irf3, Irf9, Irgm2, Jagn1, Kat14, Kat5, Kat8, Kbtbd7, Kctd21, Kctd3, Keap1, Kif3c, Kmt5c, Lbh, Ldb1, Leng9, Lima1, Limk2, Lims2, Lmo4,
Lrfn3, Lrrk1, Lrrn3, Lrwd1, Lsm10, Lsm8, LTO1, Ly96, Lypla2, Lysmd1, Lzts2, Map6, Mapk14, Marchf5, Mast2, Mat2a, Med8, Meis1, Mettl1, Mettl3, Mia2, Midn, Mier2, Mknk2, Mkx,
Mlst8, Mogs, Morc2a, Mrm1, Mrm3, Mrpl12, Mrpl17, Mrpl2, Mrps22, Mrps7, Msto1, Mtap, Mterf4, Mthfd2, Mtnap1, Myd88, Myo9b, Nae1, Nav1, Ncbp3, Ndufaf1, Nedd1, Nhlrc1, Nlk, Nme6,
Nmu, Nol12, Notum, Nprl2, Nr2f1, Nsdhl, Nt5m, Nudt16l1, Nudt18, Nudt22, Nudt7, Nup42, Nup93, Nupr1, Orai1, Orai3, Orc5, Osbpl2, Otx1, Otx2, Ovca2, Oxld1, P2ry1, Pald1, Pank4,
Paqr7, Pard6a, Parp2, Pcgf1, Pdcd10, Pdk4, Pdlim7, Pes1, Pgp, Pgpep1, Pigx, Pkp2, Plekhg2, Plekhm1, Plpp1, Pmvk, Polr1a, Polr1e, Polr2h, Polr3b, Polrmt, Ppargc1a, Ppcs, Ppp1r11, Preb, Prkd2,
Prmt5, Prpf6, Prr14, Prune1, Psmg2, Ptgr3, Ptx3, Pus3, Pus7l, Pvr, Pwwp3a, Qrsl1, Rab29, Rab32, Rab33b, Rab34, Rab3ip, Rabif, Rad1, Rars2, Rbm4b, Rcan1, Rela, Rgma, Rhobtb2,
Rin1, Riox2, Ripk1, Rmc1, Rnf135, Rnf168, Rnf34, Rnpepl1, Rpain, Rps6ka1, Rpusd4, Rrp15, Rsad1, Rsrc2, Rtl6, Rubcn, Rxrb, Sall2, Samd9l, Sap30, Sap30l, Scg2, Sdhaf1, Selenoi, Sephs2,
Sergef, Sertad1, Sertad2, Sertm1, Setx, Sf3a1, Sgf29, Sh3bp5l, Shh, Sin3a, Skida1, Slain2, Slc22a23, Slc25a45, Slc30a5, Slc38a2, Slc39a13, Slc4a1ap, Slc52a2, Slc5a6, Slc66a1, Slc66a2, Slc67a2, Slc8b1, Slx4,
Smad2, Smarcad1, Smim12, Snupn, Snx16, Snx21, Snx33, Sox21, Sox9, Sphk1, Sphk2, Spred1, Spsb2, Srm, Srsf3, Srxn1, Ss18l2, Ssu72, Ssx2ip, Stac, Stambp, Stard5, Stard8, Stk17b, Stx5a,
Sucnr1, Supt3, Surf2, Swap70, Sybu, Sytl2, Tab1, Taf12, Tbc1d13, Tbl2, Tefm, Tfb1m, Tgfb3, Thap11, Tigd2, Tjp1, Tjp2, Tlcd1, Tlk1, Tmem109, Tmem126b, Tmem167, Tmem177, Tmem185b, Tmem186,
Tmem203, Tmem53, Tnfrsf1a, Tprn, Trappc2b, Trip6, Trmt61a, Tsc22d1, Tsen2, Ttc33, Tubb2a, Tubb6, Tuft1, Tulp4, Uaca, Ubap2, Ublcp1, Unc45a, Upf2, Usp33, Vcl, Vezf1, Vgf, Vma12, Vps18,
Vps33b, Vstm2b, Wasf1, Wbp1l, Wdr20, Wipf1, Wnt7a, Xbp1, Xkr8, Xtbd1, Yeats4, Zbtb22, Zbtb33, Zc2hc1a, Zc3h6, Zdhhc12, Zer1, Zfp27, Zfp3, Zfp30, Zfp41, Zfp46, Zfp523, Zfp532, Zfp60,
Zfp638, Zfp655, Zfp672, Zfp68, Zfp763, Zfp90, Zfp94, Zfpm1, Zfyve21, Zkscan4, Zmynd8, Znrd2, Zpr1, Zyx
